Monocrotaline_HS-578T
Homo sapiens, Harmonizome dataset Tahoe Therapeutics Tahoe 100M Perturbation Atlas

Monocrotaline perturbation in HS-578T cell line (Tahoe Therapeutics)

Set type: drug perturbation
Association: gene-drug perturbation associations by differential expression of gene following drug perturbation
Measurement: gene expression by RNA-seq

Increased expression (100):
FN1, COL6A3, CXCL8, HSPA5, CD44, SERPINE1, LDHA, MYH9, ATP13A3, TRIO, PLOD2, ITGA2, PABPC1, SOD2, HSP90AB1, ITGB1, POSTN, ASPH, LOXL2, SMAD3, STC1, TFPI, TMSB4X, INHBA, LTBP1,
EXT1, CANX, YWHAZ, KLF7, COL1A2, WWTR1, ENO1, CALU, VCAN, MAP1B, MTSS1, FBN1, RAD21, FNDC3B, PARP14, TM4SF1, ELL2, APP, IL6ST, ANXA2, CLIC4, PSD3, ERRFI1, PJA2, ARRDC3,
NPM1, NAMPT, PTK2, STAT1, DCBLD2, ANTXR2, UBC, AHNAK, TNIP1, TPM4, SPAG9, DST, MAP4K4, HMGA2, PGK1, DPYSL3, PPFIBP1, HSP90B1, LAMC1, ZBTB38, YWHAQ, ARHGAP29, MICAL2, GNAI3, BZW1,
NFKBIZ, RIPK2, CTNNA1, DLG1, GRB10, AFAP1, PRELID2, PDIA6, KDM7A, ALCAM, ADAM9, PRKDC, SPTBN1, SLC39A14, RASA2, EDIL3, EIF4G2, HNRNPA2B1, CSDE1, NAV2, NFE2L1, HIF1A, HYCC1, ADAM12, SAMD9

Decreased expression (100):
- NDRG1 (N-myc downstream regulated 1)
- TMSB10 (thymosin beta 10)
- FTL (ferritin light chain)
- MT2A (metallothionein 2A)
- RPL35A (ribosomal protein L35a)
- PTMA (prothymosin alpha)
- TGFBI (transforming growth factor beta induced)
- RPS8 (ribosomal protein S8)
- CADM1 (cell adhesion molecule 1)
- RPL37A (ribosomal protein L37a)
- CDH13 (cadherin 13)
- S100A9 (S100 calcium binding protein A9)
- RPS19 (ribosomal protein S19)
- RPLP2 (ribosomal protein lateral stalk subunit P2)
- VEGFA (vascular endothelial growth factor A)
- TPT1 (tumor protein, translationally-controlled 1)
- RPS3 (ribosomal protein S3)
- ENO2 (enolase 2)
- RPS6 (ribosomal protein S6)
- KCNMA1 (potassium calcium-activated channel subfamily M alpha 1)
- RPL31 (ribosomal protein L31)
- RPL28 (ribosomal protein L28)
- UQCRB (ubiquinol-cytochrome c reductase binding protein)
- MTDH (metadherin)
- RPS27A (ribosomal protein S27a)
- TMEM158 (transmembrane protein 158)
- RPS12 (ribosomal protein S12)
- RPL36 (ribosomal protein L36)
- RPS14 (ribosomal protein S14)
- RAB2A (RAB2A, member RAS oncogene family)
- CYB5R3 (cytochrome b5 reductase 3)
- RPL5 (ribosomal protein L5)
- RPL9 (ribosomal protein L9)
- JARID2 (jumonji and AT-rich interaction domain containing 2)
- HILPDA (hypoxia inducible lipid droplet associated)
- RAB6A (RAB6A, member RAS oncogene family)
- RPL23 (ribosomal protein L23)
- IFITM3 (interferon induced transmembrane protein 3)
- RPS13 (ribosomal protein S13)
- RABGEF1 (RAB guanine nucleotide exchange factor 1)
- RPLP1 (ribosomal protein lateral stalk subunit P1)
- ZSWIM6 (zinc finger SWIM-type containing 6)
- IARS1 (isoleucyl-tRNA synthetase 1)
- IER3 (immediate early response 3)
- EEF1D (eukaryotic translation elongation factor 1 delta)
- GOLGB1 (golgin B1)
- P4HB (prolyl 4-hydroxylase subunit beta)
- HNRNPH1 (heterogeneous nuclear ribonucleoprotein H1)
- RPL37 (ribosomal protein L37)
- RPL36A (ribosomal protein L36a)
- RPS17 (ribosomal protein S17)
- FGFR1 (fibroblast growth factor receptor 1)
- RPS29 (ribosomal protein S29)
- HSPG2 (heparan sulfate proteoglycan 2)
- PFKFB4 (6-phosphofructo-2-kinase/fructose-2,6-biphosphatase 4)
- COL6A1 (collagen type VI alpha 1 chain)
- WSB1 (WD repeat and SOCS box containing 1)
- RPL7A (ribosomal protein L7a)
- RPS10 (ribosomal protein S10)
- RPS25 (ribosomal protein S25)
- RPL13A (ribosomal protein L13a)
- TSC22D2 (TSC22 domain family member 2)
- HLA-A (major histocompatibility complex, class I, A)
- ADM (adrenomedullin)
- GFPT1 (glutamine--fructose-6-phosphate transaminase 1)
- EIF2S2 (eukaryotic translation initiation factor 2 subunit beta)
- INTS6 (integrator complex subunit 6)
- ATF4 (activating transcription factor 4)
- HLA-B (major histocompatibility complex, class I, B)
- PTPRG (protein tyrosine phosphatase receptor type G)
- RPS21 (ribosomal protein S21)
- FAM177A1 (family with sequence similarity 177 member A1)
- ARL4C (ARF like GTPase 4C)
- SEC61G (SEC61 translocon subunit gamma)
- RPL27 (ribosomal protein L27)
- PFN1 (profilin 1)
- RPL38 (ribosomal protein L38)
- REV3L (REV3 like, DNA directed polymerase zeta catalytic subunit)
- RAB7A (RAB7A, member RAS oncogene family)
- NEK10 (NIMA related kinase 10)
- HM13 (histocompatibility minor 13)
- TBCA (tubulin folding cofactor A)
- RPL19 (ribosomal protein L19)
- CARS1 (cysteinyl-tRNA synthetase 1)
- COL6A2 (collagen type VI alpha 2 chain)
- MYDGF (myeloid derived growth factor)
- GNAS (GNAS complex locus)
- RPS11 (ribosomal protein S11)
- SH3BGRL3 (SH3 domain binding glutamate rich protein like 3)
- DGKI (diacylglycerol kinase iota)
- AGO3 (argonaute RISC catalytic component 3)
- ITPR1 (inositol 1,4,5-trisphosphate receptor type 1)
- ANKHD1 (ankyrin repeat and KH domain containing 1)
- STC2 (stanniocalcin 2)
- SLC38A2 (solute carrier family 38 member 2)
- RPL35 (ribosomal protein L35)
- RPL17-C18orf32 (RPL17-C18orf32 readthrough)
- COX4I1 (cytochrome c oxidase subunit 4I1)
- SEC22A (SEC22 homolog A, vesicle trafficking protein)
- PSMA7 (proteasome 20S subunit alpha 7)
